Gene list: LJP008 HT29 24H-VE821-10
Species: Homo sapiens
Database: Enrichr library LINCS L1000 Chem Pert
Set type: genes differentially expressed after treatment with a drug or compound
Resource: https://clue.io/

Up-regulated or higher (77):
- AKR1C3 (aldo-keto reductase family 1 member C3)
- AMDHD2 (amidohydrolase domain containing 2)
- ANKMY2 (ankyrin repeat and MYND domain containing 2)
- ANKRD10 (ankyrin repeat domain 10)
- ANKRD11 (ankyrin repeat domain 11)
- ANXA3 (annexin A3)
- ANXA4 (annexin A4)
- ARG2 (arginase 2)
- ASAH1 (N-acylsphingosine amidohydrolase 1)
- ASNS (asparagine synthetase (glutamine-hydrolyzing))
- ATP6V1D (ATPase H+ transporting V1 subunit D)
- BZW2 (basic leucine zipper and W2 domains 2)
- CAPG (capping actin protein, gelsolin like)
- CAPN3 (calpain 3)
- CDKN1A (cyclin dependent kinase inhibitor 1A)
- CTSD (cathepsin D)
- DDIT3 (DNA damage inducible transcript 3)
- DDIT4 (DNA damage inducible transcript 4)
- DRAM1 (DNA damage regulated autophagy modulator 1)
- DST (dystonin)
- EIF4EBP1 (eukaryotic translation initiation factor 4E binding protein 1)
- EZR (ezrin)
- FTH1 (ferritin heavy chain 1)
- GALE (UDP-galactose-4-epimerase)
- GARS1 (glycyl-tRNA synthetase 1)
- GDF15 (growth differentiation factor 15)
- GLRX (glutaredoxin)
- GNPDA1 (glucosamine-6-phosphate deaminase 1)
- GPNMB (glycoprotein nmb)
- HACD1 (3-hydroxyacyl-CoA dehydratase 1)
- HERPUD1 (homocysteine inducible ER protein with ubiquitin like domain 1)
- HLA-E (major histocompatibility complex, class I, E)
- HSPB8 (heat shock protein family B (small) member 8)
- IFI27 (interferon alpha inducible protein 27)
- IFRD1 (interferon related developmental regulator 1)
- INSIG1 (insulin induced gene 1)
- KIT (KIT proto-oncogene, receptor tyrosine kinase)
- LYN (LYN proto-oncogene, Src family tyrosine kinase)
- MVP (major vault protein)
- NEAT1 (nuclear paraspeckle assembly transcript 1)
- NPC2 (NPC intracellular cholesterol transporter 2)
- NUPR1 (nuclear protein 1, transcriptional regulator)
- OAT (ornithine aminotransferase)
- OLFM4 (olfactomedin 4)
- PHGDH (phosphoglycerate dehydrogenase)
- PHLDA1 (pleckstrin homology like domain family A member 1)
- PHYH (phytanoyl-CoA 2-hydroxylase)
- PLAAT3 (phospholipase A and acyltransferase 3)
- PLEKHB1 (pleckstrin homology domain containing B1)
- PLPP3 (phospholipid phosphatase 3)
- PPFIBP2 (PPFIB scaffold protein 2)
- PPM1H (protein phosphatase, Mg2+/Mn2+ dependent 1H)
- PRSS23 (serine protease 23)
- PRSS8 (serine protease 8)
- PTGDS (prostaglandin D2 synthase)
- QPRT (quinolinate phosphoribosyltransferase)
- RAP1GAP (RAP1 GTPase activating protein)
- RHOBTB3 (Rho related BTB domain containing 3)
- RHOQ (ras homolog family member Q)
- S100A11 (S100 calcium binding protein A11)
- SCPEP1 (serine carboxypeptidase 1)
- SEL1L3 (SEL1L family member 3)
- SLC3A2 (solute carrier family 3 member 2)
- SLC6A8 (solute carrier family 6 member 8)
- SLC7A11 (solute carrier family 7 member 11)
- SLC7A5 (solute carrier family 7 member 5)
- SPINT1 (serine peptidase inhibitor, Kunitz type 1)
- SQSTM1 (sequestosome 1)
- STX3 (syntaxin 3)
- SULT1C2 (sulfotransferase family 1C member 2)
- TIMP1 (TIMP metallopeptidase inhibitor 1)
- TPD52L1 (TPD52 like 1)
- UGDH (UDP-glucose 6-dehydrogenase)
- VAMP8 (vesicle associated membrane protein 8)
- WFDC2 (WAP four-disulfide core domain 2)
- XPOT (exportin for tRNA)
- ZMAT3 (zinc finger matrin-type 3)

Down-regulated or lower (49):
AKAP12, ALB, ALCAM, AQP3, CADM1, CCNE2, CD36, CDC45, COL1A1, CPE, CRABP1, CRIP2, CYB5A, DPYD, DPYSL3, ELK3, EMP1, FST, GPC3, HEY1, HSD17B2, KCNMA1, LEF1, LEPR, MAL,
MAOB, MRPS16, MYCBP, NFIB, NPTX1, PAICS, PEG10, PIGN, PLK1, POLE2, POSTN, PPM1F, PRIM1, PXMP2, S100A9, SCGB1D2, SCGB2A1, SCGB2A2, SPRR1B, TFAP2B, TFPI2, TM4SF1, TMPO, ZFP36L2
